Set: NR1I3 KNOCKIN BACKGROUND MOUSE GSE40120 CREEDSID GENE 3071
Species: Mus musculus
Database: Enrichr library TF Perturbations Followed by Expression
Study: GSE40120
Set type: genes differentially expressed after knockdown, knockout, mutation or overexpression of the named gene
Resource: http://www.ncbi.nlm.nih.gov/geo/

Up-regulated or higher (285):
Abcc3, Abhd1, Abhd5, Abhd8, Acacb, Acad10, Acot1, Acsl5, Actg1, Adi1, Adsl, Ahsa1, Alad, Alas1, Alg5, Amdhd1, Angptl4, Anp32a, Ap4s1, Apcs, Apoa4, Apobec1, Aqp8, Arf5, Por,
Arrb1, As3mt, Asl, Aspa, Atad3a, Atp6v0a2, B3galnt1, BOD1L1, Bpnt1, Brap, Brd7, C1qtnf4, Cabp7, Cbr1, Ccdc91, CCNQP1, Cdk18, Cela1, Chchd4, Chd1l, Cish, Cldn14, Cnmd, Cnot8, Col17a1,
Cops4, Cox6b2, Crcp, Creld1, Creld2, Crlf2, Ctnnbl1, Ctse, Cyp17a1, Cyp26a1, Cyp39a1, Dbp, Dclre1a, Dcps, Dedd2, Dmac2, Dnmbp, Dstn, Dusp1, Dusp14, Dynll1, Elmod3, Elovl1, Elovl5, Elovl6,
Ercc3, Eya2, Fahd1, Fam107b, Fam20b, Fam32a, Fam3c, Fbxl6, Fdx1, Fkbp5, Flnb, Fmn2, Fmo1, Furin, Fut8, Fzd8, G0s2, G6pc1, Gadd45a, Gadd45g, Galnt11, Gbgt1, Gde1, Rgs16, Gdpd3, Gmnn,
Golim4, Got1, Gpcpd1, Gpt2, Gpx7, Grem2, Gsta1, Gsta2, Gstm2, Gstm3, Gstm4, Gstm5, Gusb, Gypc, Gys2, H4c3, Hal, Hdhd3, Hexb, Hjurp, Hmgb2, Hopx, Hps4, Hsp90aa1, Hspa4l,
Hspb1, Hsph1, Htatip2, Hyal1, Hyi, Igfbp1, Ikbke, Il17rb, Il1rn, Inmt, Kdm2b, Klf10, Kyat3, L3hypdh, Lag3, Laptm4b, Lims2, Lpin1, Lpin2, Lrrc8a, Lsm10, Lyplal1, Lyrm2, Mafb, Manf,
Map2k6, Map3k5, Gck, Marco, Mbd1, Mc1r, Mettl8, Mpv17l, Mrpl23, Mrps28, Mtap, Myo7a, Nampt, Ncapd2, Neat1, Ngdn, Ngef, Nnt, Nop58, Nr1i2, Nr2c1, Nrep, Nrg4, Nucb2, Nudt1,
Nudt16, Nudt19, Ogfrl1, Onecut1, Osbpl2, P2ry1, Papss1, Parp16, Pebp1, Pecam1, Peg3, Pex26, Pfdn2, Pfkfb1, Phlda1, Pigp, Pla2g6, Plk3, Polr2h, Polr3g, Prom1, Prr5, Prss8, Cap1, Prxl2b, Prxl2c,
Psph, Ptp4a1, Pus7, Pycr3, Rab20, Rapgef4, Rarb, Rbp1, Rcl1, Rdh11, Retreg1, Rgs5, Ropn1l, RPS4XP3, Rrp12, Rrp15, Rrs1, Sae1, Sall3, Sdsl, Sec14l4, Sfi1, Sil1, Slc10a2, Slc13a2,
Slc22a5, Slc25a33, Slc25a37, Slc25a51, Slc29a1, Slc2a1, Slc46a3, Slc5a6, Slc7a2, Smarca2, Snd1, Snrk, Snx10, Socs2, Spns2, Srm, Srxn1, St3gal5, Stbd1, Sugct, Sulf2, SULT1D1P, Tagln, Tefm, Tgfbr2,
Thrsp, Tie1, Timm10, Tk1, Tlcd2, Tm7sf3, Tmed3, Tmem37, Tmem51, Tomm5, Tor1a, Tpra1, Trappc6a, Treh, Trim24, Tsen15, Tsku, Tstd1, Ttc23, Ttc27, Ttc33, Tubb3, Txnip, Ubiad1, Ugdh,
Upp2, Usp2, Vnn1, Vnn3, Wee1, Xylt2, Zbtb22, Zgpat

Down-regulated or lower (222):
Crot, Col3a1, Ercc6l, Gclc, Ar, Casp6, Lbr, Rbm3, Nfkbiz, Atp11c, Serpine2, Pde4b, Osmr, Gli3, S100a9, Mlh1, Oat, Lilrb4a, St3gal3, Moxd1, Gbp6, Cfh, Casq1, Dnajc12, Parp14,
Prkar2a, Lgr5, Igkj1, Copa, Helz2, Slc38a2, Srebf1, Slc17a2, Nup160, C4bp, Rnase4, Hsd3b7, Fzd9, Zim3, Cyb561, Ppm1m, Psap, B3galt1, Tab2, Cxcl1, Fabp2, Clcnkb, Mme, Lrg1, Cdh2,
Ifit1, Prtn3, St8sia5, Ldha, Cdh1, Nptn, Hsd17b12, Sat1, Clec7a, Socs3, Meox1, Chka, Ifrd2, Fbp1, Ifi209, Dct, Brwd3, Cyp7a1, Cxcl14, Mmd, Dpyd, Dnlz, Nr1i3, Apoc4, Pax4,
Phldb2, Sucnr1, Nr1d1, Eid1, Cep85, Asns, Cd164, Stat2, ADGRE4P, Cyp7b1, Cald1, Snhg11, Steap4, Psmg2, Ucn2, Il13ra1, Prkd3, Cks1b, Ei24, Mcoln2, Nudcd3, Rem2, Vasn, Aqp9, Hmgcs1,
Nudt7, Igfbp3, S100a8, Nav2, Prelid3a, Tmem87a, Ptprf, Prkcd, Mpc1, Bhmt, Adamdec1, Atm, Xrn1, Bco2, Flvcr2, Slc30a5, Zbtb18, Saa4, Grb14, Lrp5, Npr2, Igf2bp2, Fshr, Ifit3, Rad23b,
Pcp4l1, Asprv1, C9, Scg3, Upk3b, Hoxc13, Gas6, Clpx, Parp3, Rad51b, Fign, Leap2, Orm2, Slco2a1, Tlcd4, Gab3, Zc3h12c, Cat, Cpeb4, Apob, Rpap3, Arhgef10, Wsb1, Mif4gd, Fgd6,
Cfhr1, Fermt2, Rcsd1, Ihh, Rdx, Il1r1, Atp11a, Trafd1, Rnft1, Sec11c, MT2A, Ankrd33b, Inhbc, Irf7, Cpox, Lmo2, Mbl2, Hmgb3, Slc4a4, Atf6, Unc13b, Trem1, Slc22a1, Comt, Etfdh,
Tubb4a, Slc41a2, Bmal1, Olfml2b, Psors1c2, P2rx4, Mapk8ip1, Ap2b1, Asb13, Aadac, Trim43c, Agfg2, Lpl, Cldn2, Ppp1r3c, Psapl1, Pls3, Ccl8, Msmo1, Adh4, Tspan12, Krtap5-4, Trmt44, Tnfsf8, Ppara,
Tifa, Dio1, Hsd17b13, Fabp5, S1pr1, Lnx1, Sh3bgrl, Cfi, Apoa5, Septin10, Tsen34, Gpha2, Cycs, Cyb5b, Flot2, Csad, Ube2e2, Errfi1, Rgn, Lgr6, Lasp1, Ddit4
